# Carbamazepine_NCI-H1792

Organism: Homo sapiens
Source: Harmonizome dataset Tahoe Therapeutics Tahoe 100M Perturbation Atlas
Set type: drug perturbation
Association: gene-drug perturbation associations by differential expression of gene following drug perturbation
Measurement: gene expression by RNA-seq

Carbamazepine perturbation in NCI-H1792 cell line (Tahoe Therapeutics)

Increased expression (100):
- AKAP12 (A-kinase anchoring protein 12)
- PCBP2 (poly(rC) binding protein 2)
- SOD2 (superoxide dismutase 2)
- SMAD3 (SMAD family member 3)
- GPRC5A (G protein-coupled receptor class C group 5 member A)
- HNRNPA1 (heterogeneous nuclear ribonucleoprotein A1)
- HSP90AB1 (heat shock protein 90 alpha family class B member 1)
- MYH9 (myosin heavy chain 9)
- TRIO (trio Rho guanine nucleotide exchange factor)
- HIVEP2 (HIVEP zinc finger 2)
- IGFBP3 (insulin like growth factor binding protein 3)
- OGA (O-GlcNAcase)
- OS9 (OS9 endoplasmic reticulum lectin)
- FAM13A (family with sequence similarity 13 member A)
- GRB10 (growth factor receptor bound protein 10)
- MAP2K1 (mitogen-activated protein kinase kinase 1)
- NAV2 (neuron navigator 2)
- APLP2 (amyloid beta precursor like protein 2)
- PPP1R15A (protein phosphatase 1 regulatory subunit 15A)
- GOLGA4 (golgin A4)
- CXCL8 (C-X-C motif chemokine ligand 8)
- PFKP (phosphofructokinase, platelet)
- FLNB (filamin B)
- CTNND1 (catenin delta 1)
- PABPC1 (poly(A) binding protein cytoplasmic 1)
- NAMPT (nicotinamide phosphoribosyltransferase)
- VEGFA (vascular endothelial growth factor A)
- LOXL2 (lysyl oxidase like 2)
- SETD5 (SET domain containing 5)
- EEF2 (eukaryotic translation elongation factor 2)
- TGM2 (transglutaminase 2)
- PDK3 (pyruvate dehydrogenase kinase 3)
- EIF3B (eukaryotic translation initiation factor 3 subunit B)
- EGFR (epidermal growth factor receptor)
- ARRDC3 (arrestin domain containing 3)
- ESYT2 (extended synaptotagmin 2)
- HIF1A (hypoxia inducible factor 1 subunit alpha)
- CABIN1 (calcineurin binding protein 1)
- DSCAM (DS cell adhesion molecule)
- UBA6 (ubiquitin like modifier activating enzyme 6)
- RAB8B (RAB8B, member RAS oncogene family)
- CEP250 (centrosomal protein 250)
- FNDC3B (fibronectin type III domain containing 3B)
- HUWE1 (HECT, UBA and WWE domain containing E3 ubiquitin protein ligase 1)
- SPAG9 (sperm associated antigen 9)
- KMT2C (lysine methyltransferase 2C)
- ATP13A3 (ATPase 13A3)
- PICALM (phosphatidylinositol binding clathrin assembly protein)
- FHIP1A (FHF complex subunit HOOK interacting protein 1A)
- PRELID2 (PRELI domain containing 2)
- UBR5 (ubiquitin protein ligase E3 component n-recognin 5)
- TNIP1 (TNFAIP3 interacting protein 1)
- NFE2L1 (NFE2 like bZIP transcription factor 1)
- KDM3A (lysine demethylase 3A)
- DOCK5 (dedicator of cytokinesis 5)
- SRP54 (signal recognition particle 54)
- DYNC1H1 (dynein cytoplasmic 1 heavy chain 1)
- BHLHE40 (basic helix-loop-helix family member e40)
- YEATS2 (YEATS domain containing 2)
- NGLY1 (N-glycanase 1)
- NFAT5 (nuclear factor of activated T cells 5)
- AMPD3 (adenosine monophosphate deaminase 3)
- NBAS (NBAS subunit of NRZ tethering complex)
- HELZ (helicase with zinc finger)
- YTHDC1 (YTH N6-methyladenosine RNA binding protein C1)
- RPL3 (ribosomal protein L3)
- PPFIBP1 (PPFIB scaffold protein 1)
- HYOU1 (hypoxia up-regulated 1)
- DDIT4 (DNA damage inducible transcript 4)
- SERPINE1 (serpin family E member 1)
- KDM2A (lysine demethylase 2A)
- MAFK (MAF bZIP transcription factor K)
- PIK3C2A (phosphatidylinositol-4-phosphate 3-kinase catalytic subunit type 2 alpha)
- HNRNPU (heterogeneous nuclear ribonucleoprotein U)
- SEC23A (SEC23 homolog A, COPII component)
- JARID2 (jumonji and AT-rich interaction domain containing 2)
- NEDD4L (NEDD4 like E3 ubiquitin protein ligase)
- MSN (moesin)
- COPA (coat protein complex I subunit alpha)
- PELI1 (pellino E3 ubiquitin protein ligase 1)
- SREBF2 (sterol regulatory element binding transcription factor 2)
- P4HB (prolyl 4-hydroxylase subunit beta)
- HSP90B1 (heat shock protein 90 beta family member 1)
- B4GALT5 (beta-1,4-galactosyltransferase 5)
- CSDE1 (cold shock domain containing E1)
- PYGL (glycogen phosphorylase L)
- SUCO (SUN domain containing ossification factor)
- APP (amyloid beta precursor protein)
- ABCA1 (ATP binding cassette subfamily A member 1)
- CANX (calnexin)
- FMNL2 (formin like 2)
- MCL1 (MCL1 apoptosis regulator, BCL2 family member)
- MYO1B (myosin IB)
- ANO6 (anoctamin 6)
- ZFC3H1 (zinc finger C3H1-type containing)
- ZNRF1 (zinc and ring finger 1)
- SUPT5H (SPT5 homolog, DSIF elongation factor subunit)
- ITCH (itchy E3 ubiquitin protein ligase)
- HDLBP (high density lipoprotein binding protein)
- MINDY2 (MINDY lysine 48 deubiquitinase 2)

Decreased expression (100):
GAPDH, TMSB10, FTL, CD55, CD44, GLCCI1, LOX, DPYD, RPLP1, SERPINE2, PDE4D, NRG1, TPT1, TFPI2, IER3, TIMP1, RPL35A, RPS21, RPL34, ANKRD28, PTMA, S100A6, EGR1, MT2A, VIM,
NTN4, RPS19, S100A10, OSMR, CAMK1D, RPS6, CYP1B1, PITPNC1, CDH13, HSPA5, FTH1, RPS24, WSB1, LOC102724023, RPS8, RPLP0, HMGA2, FN1, SYT1, RPL32, RPS29, MAP1B, RPL23, RPLP2, AHNAK,
ASPH, B2M, PTGS2, ANTXR2, MARCKS, EDIL3, RPL28, GPC6, CLMP, GLIS3, RPL38, RPL31, NAP1L1, RPS13, HLA-B, SEMA3A, TM4SF1, PNRC1, ABL2, S100A9, SP100, RASAL2, STXBP5, IFI6, ATP2B1,
ACTG1, NRP1, MKLN1, IMMP2L, EMP1, STAT1, ZNF804A, EIF1, RPL37A, ARHGAP5, RPL11, COXFA4L3, MAGI2, RPL36, NCOA7, ENOSF1, RPS11, RPS5, CCNI, LGALS1, SLC38A1, VDAC1, SOS1, RPS15, CUX1
